Organism: Homo sapiens
Source: Harmonizome dataset Tahoe Therapeutics Tahoe 100M Perturbation Atlas
Set type: drug perturbation
Association: gene-drug perturbation associations by differential expression of gene following drug perturbation
Measurement: gene expression by RNA-seq

Increased expression (100):
- CXCL8 (C-X-C motif chemokine ligand 8)
- MT2A (metallothionein 2A)
- ERRFI1 (ERBB receptor feedback inhibitor 1)
- EGR1 (early growth response 1)
- NFKBIA (NFKB inhibitor alpha)
- JUN (Jun proto-oncogene, AP-1 transcription factor subunit)
- PTMA (prothymosin alpha)
- HDAC9 (histone deacetylase 9)
- SQSTM1 (sequestosome 1)
- PLK2 (polo like kinase 2)
- PPP1R15A (protein phosphatase 1 regulatory subunit 15A)
- KLF6 (KLF transcription factor 6)
- BIRC3 (baculoviral IAP repeat containing 3)
- NFAT5 (nuclear factor of activated T cells 5)
- HSP90AA1 (heat shock protein 90 alpha family class A member 1)
- BRD2 (bromodomain containing 2)
- FOSL1 (FOS like 1, AP-1 transcription factor subunit)
- PRRC2C (proline rich coiled-coil 2C)
- CXCL1 (C-X-C motif chemokine ligand 1)
- NPM1 (nucleophosmin 1)
- H1-0 (H1.0 linker histone)
- KLF10 (KLF transcription factor 10)
- ZFP36 (ZFP36 zinc finger CCCH-type)
- HNRNPH1 (heterogeneous nuclear ribonucleoprotein H1)
- TNFAIP2 (TNF alpha induced protein 2)
- SPAG9 (sperm associated antigen 9)
- TNFAIP3 (TNF alpha induced protein 3)
- CXCL3 (C-X-C motif chemokine ligand 3)
- CREB5 (cAMP responsive element binding protein 5)
- TMSB10 (thymosin beta 10)
- PLAU (plasminogen activator, urokinase)
- KTN1 (kinectin 1)
- HSP90AB1 (heat shock protein 90 alpha family class B member 1)
- PER1 (period circadian regulator 1)
- FAT1 (FAT atypical cadherin 1)
- DNAJC5 (DnaJ heat shock protein family (Hsp40) member C5)
- IGF2BP2 (insulin like growth factor 2 mRNA binding protein 2)
- TSC22D2 (TSC22 domain family member 2)
- AHNAK (AHNAK nucleoprotein)
- HNRNPA2B1 (heterogeneous nuclear ribonucleoprotein A2/B1)
- RSRC2 (arginine and serine rich coiled-coil 2)
- ZBTB10 (zinc finger and BTB domain containing 10)
- EIF4G2 (eukaryotic translation initiation factor 4 gamma 2)
- SON (SON DNA and RNA binding protein)
- HNRNPU (heterogeneous nuclear ribonucleoprotein U)
- RBM25 (RNA binding motif protein 25)
- IER2 (immediate early response 2)
- SET (SET nuclear proto-oncogene)
- GADD45A (growth arrest and DNA damage inducible alpha)
- EZR (ezrin)
- VIM (vimentin)
- CD83 (CD83 molecule)
- CAVIN1 (caveolae associated protein 1)
- RPL23 (ribosomal protein L23)
- JMJD1C (jumonji domain containing 1C)
- RPS3 (ribosomal protein S3)
- EIF5B (eukaryotic translation initiation factor 5B)
- NUCKS1 (nuclear casein kinase and cyclin dependent kinase substrate 1)
- CHD1 (chromodomain helicase DNA binding protein 1)
- IRF1 (interferon regulatory factor 1)
- KDM6B (lysine demethylase 6B)
- CALM2 (calmodulin 2)
- TMSB4X (thymosin beta 4 X-linked)
- MCL1 (MCL1 apoptosis regulator, BCL2 family member)
- SREK1 (splicing regulatory glutamic acid and lysine rich protein 1)
- FOS (Fos proto-oncogene, AP-1 transcription factor subunit)
- FTL (ferritin light chain)
- YWHAE (tyrosine 3-monooxygenase/tryptophan 5-monooxygenase activation protein epsilon)
- LOC102724023 (glutamine amidotransferase class 1 domain containing 3B)
- NIPBL (NIPBL cohesin loading factor)
- TOP1 (DNA topoisomerase I)
- CXCL2 (C-X-C motif chemokine ligand 2)
- AFF4 (ALF transcription elongation factor 4)
- SFPQ (splicing factor proline and glutamine rich)
- SMC4 (structural maintenance of chromosomes 4)
- CENPF (centromere protein F)
- EEF2 (eukaryotic translation elongation factor 2)
- SETX (senataxin)
- ENO1 (enolase 1)
- TUBB4B (tubulin beta 4B class IVb)
- RPL37A (ribosomal protein L37a)
- ZFP36L1 (ZFP36 like 1 zinc finger CCCH-type)
- PHLDA1 (pleckstrin homology like domain family A member 1)
- BHLHE40 (basic helix-loop-helix family member e40)
- PRPF40A (pre-mRNA processing factor 40A)
- DDX5 (DEAD-box helicase 5)
- KMT2C (lysine methyltransferase 2C)
- RAB7A (RAB7A, member RAS oncogene family)
- BAZ1B (bromodomain adjacent to zinc finger domain 1B)
- ARID4B (AT-rich interaction domain 4B)
- CCNL1 (cyclin L1)
- OGA (O-GlcNAcase)
- GPBP1 (GC-rich promoter binding protein 1)
- MED13 (mediator complex subunit 13)
- RPS12 (ribosomal protein S12)
- PPP4R2 (protein phosphatase 4 regulatory subunit 2)
- ASH1L (ASH1 like histone lysine methyltransferase)
- BAZ1A (bromodomain adjacent to zinc finger domain 1A)
- LIMA1 (LIM domain and actin binding 1)
- RPS19 (ribosomal protein S19)

Decreased expression (100):
- GAPDH (glyceraldehyde-3-phosphate dehydrogenase)
- PSD3 (pleckstrin and Sec7 domain containing 3)
- HSP90B1 (heat shock protein 90 beta family member 1)
- TXNRD1 (thioredoxin reductase 1)
- GBE1 (1,4-alpha-glucan branching enzyme 1)
- GPRC5A (G protein-coupled receptor class C group 5 member A)
- HSPA5 (heat shock protein family A (Hsp70) member 5)
- SCD (stearoyl-CoA desaturase)
- ERO1A (endoplasmic reticulum oxidoreductase 1 alpha)
- SLC38A2 (solute carrier family 38 member 2)
- SLC4A7 (solute carrier family 4 member 7)
- WWTR1 (WW domain containing transcription regulator 1)
- IMMP2L (inner mitochondrial membrane peptidase subunit 2)
- P4HB (prolyl 4-hydroxylase subunit beta)
- TSC22D1 (TSC22 domain family member 1)
- CD44 (CD44 molecule (IN blood group))
- ITGB1 (integrin subunit beta 1)
- EHBP1 (EH domain binding protein 1)
- TMEM41B (transmembrane protein 41B)
- IL1RAPL1 (interleukin 1 receptor accessory protein like 1)
- ZMYND8 (zinc finger MYND-type containing 8)
- WARS1 (tryptophanyl-tRNA synthetase 1)
- AGAP1 (ArfGAP with GTPase domain, ankyrin repeat and PH domain 1)
- TM4SF1 (transmembrane 4 L six family member 1)
- BCAR3 (BCAR3 adaptor protein, NSP family member)
- DLG1 (discs large MAGUK scaffold protein 1)
- GCLM (glutamate-cysteine ligase modifier subunit)
- ADAM17 (ADAM metallopeptidase domain 17)
- KCNMA1 (potassium calcium-activated channel subfamily M alpha 1)
- TTC3 (tetratricopeptide repeat domain 3)
- KDM4C (lysine demethylase 4C)
- RERE (arginine-glutamic acid dipeptide repeats)
- SERPINA3 (serpin family A member 3)
- BCKDHB (branched chain keto acid dehydrogenase E1 subunit beta)
- COG5 (component of oligomeric golgi complex 5)
- BMERB1 (bMERB domain containing 1)
- SRGAP1 (SLIT-ROBO Rho GTPase activating protein 1)
- USP34 (ubiquitin specific peptidase 34)
- EXOC4 (exocyst complex component 4)
- BABAM2 (BRISC and BRCA1 A complex member 2)
- TMEM123 (transmembrane protein 123)
- LOXL2 (lysyl oxidase like 2)
- ADAM10 (ADAM metallopeptidase domain 10)
- PRKRIP1 (PRKR interacting protein 1)
- YEATS2 (YEATS domain containing 2)
- NPAS2 (neuronal PAS domain protein 2)
- GARS1 (glycyl-tRNA synthetase 1)
- GPAT3 (glycerol-3-phosphate acyltransferase 3)
- NBAS (NBAS subunit of NRZ tethering complex)
- PYGB (glycogen phosphorylase B)
- CSMD3 (CUB and Sushi multiple domains 3)
- GCNT2 (glucosaminyl (N-acetyl) transferase 2 (I blood group))
- PDIA3 (protein disulfide isomerase family A member 3)
- RABGEF1 (RAB guanine nucleotide exchange factor 1)
- TAS2R14 (taste 2 receptor member 14)
- LRBA (LPS responsive beige-like anchor protein)
- DNER (delta/notch like EGF repeat containing)
- SBF2 (SET binding factor 2)
- KIAA1958 (KIAA1958)
- MBNL2 (muscleblind like splicing regulator 2)
- DOCK11 (dedicator of cytokinesis 11)
- SPATS2L (spermatogenesis associated serine rich 2 like)
- SUPT3H (SPT3 homolog, SAGA and STAGA complex component)
- MBD5 (methyl-CpG binding domain protein 5)
- IGF2BP3 (insulin like growth factor 2 mRNA binding protein 3)
- THSD4 (thrombospondin type 1 domain containing 4)
- POM121 (POM121 transmembrane nucleoporin)
- PDE10A (phosphodiesterase 10A)
- EXOC6B (exocyst complex component 6B)
- DYM (dymeclin)
- CTNNA1 (catenin alpha 1)
- PDIA6 (protein disulfide isomerase family A member 6)
- FTH1 (ferritin heavy chain 1)
- ANKIB1 (ankyrin repeat and IBR domain containing 1)
- COPA (coat protein complex I subunit alpha)
- SHC1 (SHC adaptor protein 1)
- FBXO11 (F-box protein 11)
- TBC1D22A (TBC1 domain family member 22A)
- RTTN (rotatin)
- TBC1D5 (TBC1 domain family member 5)
- ANTXR2 (ANTXR cell adhesion molecule 2)
- CAPN2 (calpain 2)
- LPP (LIM domain containing preferred translocation partner in lipoma)
- CALU (calumenin)
- SLCO1B3 (solute carrier organic anion transporter family member 1B3)
- HOOK2 (hook microtubule tethering protein 2)
- ANK2 (ankyrin 2)
- SMYD3 (SET and MYND domain containing 3)
- VPS13B (vacuolar protein sorting 13 homolog B)
- OSMR (oncostatin M receptor)
- PYGL (glycogen phosphorylase L)
- HM13 (histocompatibility minor 13)
- DNAAF9 (dynein axonemal assembly factor 9)
- GFPT1 (glutamine--fructose-6-phosphate transaminase 1)
- IARS1 (isoleucyl-tRNA synthetase 1)
- PTK2 (protein tyrosine kinase 2)
- HPCAL1 (hippocalcin like 1)
- RAB6A (RAB6A, member RAS oncogene family)
- PTPN12 (protein tyrosine phosphatase non-receptor type 12)
- VMP1 (vacuole membrane protein 1)

Set: Harringtonine_MIA PaCa-2
Harringtonine perturbation in MIA PaCa-2 cell line (Tahoe Therapeutics)
